Gene set: AA-16-HV95_0.01uM
Species: Homo sapiens
Database: Harmonizome dataset NIBR DRUG-seq U2OS MoA Box Gene Expression Profiles
Description: Dose=0.01uM (Novartis)
Set type: drug perturbation
Association: gene-drug perturbation associations by differential expression of gene following drug perturbation
Measurement: gene expression by RNA-seq

Increased expression (3):
MYL6, SKP1, PHF24

Decreased expression (4):
- BUB1B (BUB1 mitotic checkpoint serine/threonine kinase B)
- NSDHL (NAD(P) dependent 3-beta-hydroxysteroid dehydrogenase NSDHL)
- SLC22A17 (solute carrier family 22 member 17)
- SCAMP2 (secretory carrier membrane protein 2)
